Organism: Homo sapiens
Source: Enrichr library LINCS L1000 Chem Pert
Set type: genes differentially expressed after treatment with a drug or compound
Resource: https://clue.io/

Up-regulated or higher (32):
CALM1 C11orf71 KCNK1 ALG8 KIF5C ANP32A EDA CIB2 ADCYAP1 ANGPTL2 GGA2 SMARCA4 CDKN2D APOE HNRNPA3 PPIL2 IKBKE LOC1720 PTPN6 CCDC59 NOTCH1 RETREG2 CFH ASIC2 PRCP
IGFBP1 ZW10 NCK2 FMO2 GCAT CALHM2 GBP2

Down-regulated or lower (45):
- ARID4B (AT-rich interaction domain 4B)
- GNL3L (G protein nucleolar 3 like)
- CD86 (CD86 molecule)
- NPR2 (natriuretic peptide receptor 2)
- EDEM1 (ER degradation enhancing alpha-mannosidase like protein 1)
- CMAS (cytidine monophosphate N-acetylneuraminic acid synthetase)
- ANKRA2 (ankyrin repeat family A member 2)
- CLEC1B (C-type lectin domain family 1 member B)
- BMAL1 (basic helix-loop-helix ARNT like 1)
- CD320 (CD320 molecule)
- NPAS1 (neuronal PAS domain protein 1)
- AOX1 (aldehyde oxidase 1)
- CAD (carbamoyl-phosphate synthetase 2, aspartate transcarbamylase, and dihydroorotase)
- DSP (desmoplakin)
- LHX1 (LIM homeobox 1)
- MVB12B (multivesicular body subunit 12B)
- CTRB2 (chymotrypsinogen B2)
- PHC1 (polyhomeotic homolog 1)
- KIF22 (kinesin family member 22)
- ALDH3B1 (aldehyde dehydrogenase 3 family member B1)
- NRIP3 (nuclear receptor interacting protein 3)
- ENDOU (endonuclease, poly(U) specific)
- HHLA1 (HHLA1 neighbor of OC90)
- ARL6IP1 (ARL6 interacting reticulophagy regulator 1)
- IFRD1 (interferon related developmental regulator 1)
- AHNAK (AHNAK nucleoprotein)
- SMNDC1 (survival motor neuron domain containing 1)
- ELK4 (ETS transcription factor ELK4)
- IL16 (interleukin 16)
- CAPG (capping actin protein, gelsolin like)
- ALDOA (aldolase, fructose-bisphosphate A)
- C6orf62 (chromosome 6 open reading frame 62)
- OXCT1 (3-oxoacid CoA-transferase 1)
- AKTIP (AKT interacting protein)
- HLA-DRA (major histocompatibility complex, class II, DR alpha)
- ADRA1A (adrenoceptor alpha 1A)
- LYRM1 (LYR motif containing 1)
- GAPDH (glyceraldehyde-3-phosphate dehydrogenase)
- CEP135 (centrosomal protein 135)
- TSPAN4 (tetraspanin 4)
- CD8A (CD8 subunit alpha)
- CPOX (coproporphyrinogen oxidase)
- IGFALS (insulin like growth factor binding protein acid labile subunit)
- NR3C1 (nuclear receptor subfamily 3 group C member 1)
- KIF18B (kinesin family member 18B)

Gene list: CPC002 VCAP 6H-cymarin-10.0
